Organism: Homo sapiens
Source: Enrichr library LINCS L1000 Chem Pert
Set type: genes differentially expressed after treatment with a drug or compound
Resource: https://clue.io/

Up-regulated or higher (77):
- BIRC2 (baculoviral IAP repeat containing 2)
- GCLC (glutamate-cysteine ligase catalytic subunit)
- KCNMA1 (potassium calcium-activated channel subfamily M alpha 1)
- SOX11 (SRY-box transcription factor 11)
- TMEM259 (transmembrane protein 259)
- TJAP1 (tight junction associated protein 1)
- SNCA (synuclein alpha)
- NOTCH1 (notch receptor 1)
- DNAH3 (dynein axonemal heavy chain 3)
- TAOK2 (TAO kinase 2)
- PTPN21 (protein tyrosine phosphatase non-receptor type 21)
- ANXA2P2 (annexin A2 pseudogene 2)
- GFPT1 (glutamine--fructose-6-phosphate transaminase 1)
- DENR (density regulated re-initiation and release factor)
- C2CD5 (C2 calcium dependent domain containing 5)
- ADAM20 (ADAM metallopeptidase domain 20)
- PROS1 (protein S)
- CNPY3 (canopy FGF signaling regulator 3)
- NOLC1 (nucleolar and coiled-body phosphoprotein 1)
- PLXNA1 (plexin A1)
- ASRGL1 (asparaginase and isoaspartyl peptidase 1)
- ALDH9A1 (aldehyde dehydrogenase 9 family member A1)
- EDA (ectodysplasin A)
- ING1 (inhibitor of growth family member 1)
- CBLL1 (Cbl proto-oncogene like 1)
- ARHGAP28 (Rho GTPase activating protein 28)
- EDA2R (ectodysplasin A2 receptor)
- CA12 (carbonic anhydrase 12)
- CA14 (carbonic anhydrase 14)
- IL22RA1 (interleukin 22 receptor subunit alpha 1)
- IPPK (inositol-pentakisphosphate 2-kinase)
- CCL11 (C-C motif chemokine ligand 11)
- GALNT10 (polypeptide N-acetylgalactosaminyltransferase 10)
- ASCL1 (achaete-scute family bHLH transcription factor 1)
- SIKE1 (suppressor of IKBKE 1)
- ARHGAP12 (Rho GTPase activating protein 12)
- FRS2 (fibroblast growth factor receptor substrate 2)
- BHLHE40 (basic helix-loop-helix family member e40)
- PTK2B (protein tyrosine kinase 2 beta)
- CACYBP (calcyclin binding protein)
- OR10J1 (olfactory receptor family 10 subfamily J member 1)
- CDH3 (cadherin 3)
- STK10 (serine/threonine kinase 10)
- H2BC8 (H2B clustered histone 8)
- CD4 (CD4 molecule)
- ADAM11 (ADAM metallopeptidase domain 11)
- CDK4 (cyclin dependent kinase 4)
- ALG12 (ALG12 alpha-1,6-mannosyltransferase)
- ASPN (asporin)
- GNAI3 (G protein subunit alpha i3)
- DBP (D-box binding PAR bZIP transcription factor)
- CROCC (ciliary rootlet coiled-coil, rootletin)
- AFM (afamin)
- CACNA1D (calcium voltage-gated channel subunit alpha1 D)
- CRYGC (crystallin gamma C)
- RETREG2 (reticulophagy regulator family member 2)
- MAIP1 (matrix AAA peptidase interacting protein 1)
- WIPI1 (WD repeat domain, phosphoinositide interacting 1)
- CDC45 (cell division cycle 45)
- ANXA2P1 (annexin A2 pseudogene 1)
- CUL4B (cullin 4B)
- CASP6 (caspase 6)
- FN1 (fibronectin 1)
- C5 (complement C5)
- EMX1 (empty spiracles homeobox 1)
- CLEC1B (C-type lectin domain family 1 member B)
- JUN (Jun proto-oncogene, AP-1 transcription factor subunit)
- PTBP2 (polypyrimidine tract binding protein 2)
- FOXM1 (forkhead box M1)
- HNRNPH2 (heterogeneous nuclear ribonucleoprotein H2)
- BCL6 (BCL6 transcription repressor)
- CALCRL (calcitonin receptor like receptor)
- INF2 (inverted formin 2)
- BABAM2 (BRISC and BRCA1 A complex member 2)
- FKBP1A (FKBP prolyl isomerase 1A)
- PKLR (pyruvate kinase L/R)
- FAM224A (family with sequence similarity 224 member A)

Down-regulated or lower (30):
- ACAA2 (acetyl-CoA acyltransferase 2)
- ADCYAP1 (adenylate cyclase activating polypeptide 1)
- ALDH18A1 (aldehyde dehydrogenase 18 family member A1)
- ARID5B (AT-rich interaction domain 5B)
- AURKA (aurora kinase A)
- BNC2 (basonuclin zinc finger protein 2)
- C11orf71 (chromosome 11 open reading frame 71)
- CALU (calumenin)
- CEP131 (centrosomal protein 131)
- CERS4 (ceramide synthase 4)
- CFH (complement factor H)
- CHD8 (chromodomain helicase DNA binding protein 8)
- COPZ1 (coat protein complex I subunit zeta 1)
- DKK3 (dickkopf Wnt signaling pathway inhibitor 3)
- DPM2 (dolichyl-phosphate mannosyltransferase subunit 2, regulatory)
- DPP6 (dipeptidyl peptidase like 6)
- DPY19L2P2 (DPY19L2 pseudogene 2)
- ETF1 (eukaryotic translation termination factor 1)
- EXT2 (exostosin glycosyltransferase 2)
- LILRA6 (leukocyte immunoglobulin like receptor A6)
- LOC220594
- NOX4 (NADPH oxidase 4)
- NPAS2 (neuronal PAS domain protein 2)
- P2RY14 (purinergic receptor P2Y14)
- PTPRC (protein tyrosine phosphatase receptor type C)
- RBCK1 (RANBP2-type and C3HC4-type zinc finger containing 1)
- SHTN1 (shootin 1)
- TCERG1 (transcription elongation regulator 1)
- TIMELESS (timeless circadian regulator)
- XBP1 (X-box binding protein 1)

Gene set: CPC005 A549 6H-thioridazine hydrochloride-10.0
